Organism: Rattus norvegicus
Source: Enrichr library DrugMatrix
Set type: genes differentially expressed in rat or human cells and tissues after a compound
Resource: https://ntp.niehs.nih.gov/drugmatrix/

Up-regulated or higher (241):
Prkd3 Mrpl41 Rai14 Vrk3 Glul Acox2 Rps8 Cdc50a Usp18 Sars1 Ndufa5 Fndc3a Chpt1 Rnf128 Popdc2 Cdh1 Rcl1 RGD1563521 Babam2 Apoa2 Eif2s2 Sfpq Plac8 Grhpr Hmox1
Fabp7 Tmem176a Tgoln2 Eif4a1 Plrg1 Cdh17 Dpys Adra1b Dgat2 Shmt2 Cyp2c11 Slc16a1 Mbl1 Arl2bp Uqcrh Itih4 Farsb Serpina10 Ppcs Plau Pcbp1 Rps3a Cxcl1 Rsl1d1 Rpl39
Krcc1 Fmc1 Tspan12 Rps15 Cnot10 Ccz1 Ufl1 Cd3d Nipsnap3a Sorbs1 Ibsp Itpa Atp5mf Amigo3 Ghdc Olig1 Slc40a1 Atp5f1a Mtx2 Fam98a Rraga Manf Pxmp2 Rps6 Cops9
Mat1a Alb Nfe2l2 Nptxr Rbm39 Dhrs1 Sult1e1 Mat2b Tbca Rbp1 Glod5 Smad5 Serp1 Zc3h15-ps3 Nme2 Rbis Tram1 S100a9 Icam1 Emc3 C1qa Kcna2 Hspa8 Creld2 Dnaja2
Rps19 Ndufb8 SULT1C1 Kdelr2 Rpl18 Derl1 Pacc1 Tyrobp Timm8a1 Mpc1 Trappc13 Serpina11 Ccng1 Cul3 Gnpnat1 Chmp5 Cdk11bl1 Chchd3 Anapc2 Lamtor2 Capn15 Rps20 Ubl3 Pnrc2 Arf4
Rpl23 Sub1 Zfand6 Rtcb A2m Rpl35a Cox18 Cyp1a2 Apoa1 Mrps30 Nipsnap1 Rpl32 Katnbl1 Zeb1 Washc3 Cr1l Cisd1 Dusp11 Rnaset2 Trpm7 Apoc1 Rps10 Tceal8 Cpt1a Bcas2
Ndufs2 Serpina3n Sec23b Tln2 Ran Tacr1 Asic3 Fkbp11 Slc37a4 Ndufb7 Rps11 Plpp5 Lage3 Itih3 Hmgb1 Cks1b Nlgn2 Eef1b2 Mrps7 Sar1b Ube2g2 Pacsin3 Map2k5 Prdx4 Kmt2b
Oaf C2 Pfkfb1 Immt Nit2 Selenof Pgcka1 Mdh2 Pabir1 Luc7l2 Rida C9h2orf69 Ccl6 Trap1 S100b Rnls Scp2 Fetub Selenoh Ndufb11 Cela1 Psma6 Fahd2a Upb1 Adhfe1
Rrp7a Apcs Tpt1 Fmo1 Hmgn1 Uba2 Hdip1 Leng9 Ankrd13c Dnajb9 Tm9sf2 Prpsap2 Spon2 Psmb4 Ndufa3 Ndufv2 Cdo1 Cd74 Rps17 Lsm5 Havcr1 Urah Mgst1 Cox7b Rdh16
Yipf5 Vps51 Atp5mc3 Sert1 Sult1a1 Rab5if Banf1 Mrpl32 Kat2b C3 Mrps5 Clec4f Spp2 Cstb Gk Timm10

Down-regulated or lower (359):
Aadac, Aadat, Abcb11, Abcc6, Abcf1, Abhd14b, Abi1, Acaa1b, Acaa2, Acadl, Acly, Acox1, Acp2, Acsl1, Acsl3, Acss2, Acta2, Actl6a, Acy1, Adamtsl4, Adh1c, Adh4, Adipor2, Adss2, Adtrp,
Agpat2, Aifm1, Ak3, Akr1a1, Akr1c14, Akr1d1, Akr7a3, Alad, Alcam, Aldh3a2, Amacr, Aox1, Apoa5, Apoe, Asgr2, Tat, Atf3, Atp5f1c, Atp5mc1, Atp5mc2, Atp5po, Avpr1a, Azgp1, Baat, Babam1,
Bckdhb, Bkgd, Bmp1, Btg2, C17h6orf62-ps1, C1qbp, C1qc, C4bpa, C9, Ca3, Ca5a, Cavin3, Cbs, Ccs, Cd14, Cd63, Cdc42, Ces1c, Ces1e, Cfi, Cib2, Cideb, Cisd3, Clpx, Clta,
Clu, Cnn3, Comt, Copz1, Cox5a, Cp, Cpa1, Cpb2, Cpn1, Cpq, Crat, Creg1, Crot, Csad, Csde1, Csrp1, Cth, Cxcl12, Cyb5a, Cycs, Cyp2a2, Cyp2c22, Cyp2c6, Cyp2e1, Cyp2f4,
Cyp3a18, Cyp3a23-3a1, Cyp4f6, Cyp51, Cyp7a1, Dab2ip, Dars1, Dcxr, Ddc, Depp1, Dhrs3, Dio1, Dnase1l3, Dpp4, Dpyd, Dstn, Dus1l, Dusp3, Ebp, Echs1, Eci3, Eef2, Ehhadh, Ei24, Eif2s1,
Eif5, Enc1, Enpp1, Ephx1, Esd, F10, Fabp1, Fads1, Fads2, Fah, Fasn, Fbp1, Fbxo9, Fbxw5, Fdft1, Fgb, Fh, Fmo3, Fmo5, Ftcd, Fth1, G0s2, G3bp2, G6pc1, Gabarap,
Gadd45a, Gamt, Gars1, Gc, Gck, Gclc, Gclm, Gda, Gfm1, Gjb1, Gls2, Glyatl2, Gne, Gnmt, Gsta2, Gstm1, Gstt3, Guk1, Gusb, Haao, Hacd2, Hacl1, Hadhb, Hectd1, Herpud1,
Hmga2, Hnrnpa1, Hnrnpk, Hp, Hrg, Hsd17b6, Hspe1, Iah1, Idi1, Ifrd1, Igfbp3, Insig2, Ip6k1, Irf2bpl, Ivd, Khk, Klf15, Klf6, Klf9, Pnp, Kynu, Lamp2, Lcat, Ldha, Ldhal1,
Lgals8, Lman1, LOC100125365, LOC120101643, LOC302085, Macrod1, Mal2, Man2c1, Manbal, Map4k3, Me1, Mif, Mrfap1, Mrpl15, Mrpl18, Mrps23, Msmo1, Mtarc1, Mvd, Mvk, Napa, Ncln, Nedd4, Nfib, Ninj1,
Nme3, Npm1, Nqo1, Nsdhl, Nt5e, Nudt4, Nudt7, Orm1, Osgin1, P4hb, Pah, Papss2, Pck1, Pdia3, Pdia4, Pdlim1, Pebp1, Pecr, Pgam1, Pgap6, Pgk1, Pgrmc1, Pgrmc2, Phlda3, Pigr,
Pkdcc, Pklr, Plaat3, Plg, Plin3, Plpbp, Plpp3, Pmpca, Pmvk, Pnrc1, Pon1, Ppp1r3c, Prdx1, Prelid1, Prlr, Prodh2, Prph, Psma1, Psma4, Psmb3, Psmc1, Psmc4, Psmd5, Psme1, Psmg1,
Pts, Pttg1ip, Puf60, Pxmp4, Rab29, Rack1, Rarres2, Rbm8a, Rdh11, Reep6, Retsat, Rfc1, RGD1561181, RGD1564906, RGD1565157, Rnase4, Rpl10, Rpl10a, Rpl12, Rpl6, Rpsa, RT1-Da, Sc5d, Sdhb, Sec11a,
Secisbp2l, Selenop, Septin9, Serpina3c, Serpind1, Sigmar1, Slc10a1, Slc22a1, Slc22a18, Slc22a7, Slc25a10, Slc25a20, Slc25a25, Slc25a3, Slc27a2, Slc38a2, Slc38a4, Slc6a13, Slco1a1, Slco2b1, Smpd1, Sod1, Sparc, Srd5a1, Srsf5,
Stac3, Stmp1, Suclg1, Sult2a1, Sumo3, Taldo1, Tcp1, Tent2, Tfrc, Tm4sf4, Tmbim6, Tmed7, Tmem14c, Tmem150a, Tmem205, Tmem97, Tmpo, Tprg1l, Tsku, Tst, Tubb4b, Txn1, Txnip, Ube2b, Ugp2,
Ugt2b15, Usf2, Vdac3, Vegfa, Vkorc1, Vtn, Wbp1l, Ybx3, Zfp36

Gene list: Enoxacin-750 mg/kg in Corn Oil-Rat-Liver-5d
